# K562 HESPERADIN 10UM 24H

Organism: Homo sapiens
Source: Enrichr library Sciplex Drug Perturbation Signatures 2025
Set type: genes differentially expressed after treatment with a drug or compound
Resource: https://jaspar.elixir.no/

Up-regulated or higher (497):
MARCHF7, TYK2, ZC3H6, OSBPL8, LMTK2, CYBRD1, VCPIP1, SEC31A, LMBR1, DMXL1, ZNF789, ZNF627, PTPN23, ZNF652, SP3, GLCCI1, SOS2, DENND1B, AVL9, ANKIB1, PRKN, SLC30A10, CA8, SSH2, GOPC,
BICD1, MITD1, DNAH14, ANO10, GOLGA1, DGCR2, SLC13A3, TRA2A, HM13, BNIP3L, NPRL3, RPS6KC1, STK38, ETFA, LPCAT3, PRKAR2A, ZNF611, FLOT2, PEAK1, CTSB, CDK17, ZCCHC8, SEM1, ZBTB38, TRAPPC12,
RELN, MED13, TRPM7, OXSR1, NCOA1, ENSA, ZNF586, USP47, PIGU, PLD3, DYNC2I1, FBXO31, SQLE, KMT2E, MAVS, KRCC1, EXOC1, ANKRD26, TCAIM, ARHGAP28, ZNF207, MCM3AP, DPY19L4, FAM149B1, MTHFR,
MAP2K2, NIPBL, ZKSCAN1, PRKAR2B, TIPIN, MAP2K5, APPBP2, NLRP1, DMXL2, ACTR3, ATP11A, TMCC1, TBK1, CREBBP, PTPN2, SLC35F5, WWOX, ITFG1, H2BC8, ZBTB35, AGO2, ATM, PJA2, STYXL1, EVI5,
NDUFS1, SUMF1, UBE2H, SPATS2, ACYP2, HIBCH, MMAB, GDA, ADGRV1, SLCO2B1, KCTD7, CD58, EIF2AK1, FRYL, CAMKMT, PSMB1, FBXO11, HSD17B4, MMP24OS, GK5, SLC2A1, LGR4, LASP1, CCND3, ATG10,
RBM4, ZNF195, AP3D1, TBC1D5, IL1R1, FAM117A, ARCN1, WWP1, NBAS, GYPB, PAXBP1, GALNT5, EEF2K, TET1, AFTPH, CCDC62, MAN1A2, SLC25A43, SPATA17, INVS, SKAP2, NEK1, IGSF1, POLH, GALNT10,
XRN1, CAB39, PDLIM5, ANXA4, FASTKD1, WBP1L, ZNF148, CHFR, VPS50, SNAP29, SLC35E3, SLC33A1, SETD3, MOB1B, EEIG2, RABGAP1L, VAC14, CPED1, FBXW11, CNNM2, NFATC2, NMNAT1, UEVLD, KDM5B, H3C4,
ABCB10, ADAM10, TNNT1, BLVRB, BAZ2A, RCC1, ERMAP, USP32, HERC1, MYO18B, MYO1D, CAPZA2, BSG, TMEM87B, MYO9A, MAP3K7, GIT2, CHD9, ZNF609, MAP2K1, SH3GLB1, RHOT1, BMPR1A, KCNJ6, BRD4,
PABPC1, SUPT5H, ALPK1, SPG11, NUP98, FBXO42, TNRC6A, STK24, FAM222B, RAB1A, MKRN3, ZRANB2, PIK3C2A, UBR3, TLK1, REV3L, APTX, ZNF782, ELOVL6, ZFC3H1, TMEM267, MON2, RBM6, STAU2, LARP1,
ELMOD2, INO80D, UBXN2A, DMD, SUPT6H, CLCN3, OAT, MBD5, RAB3GAP2, FOXO3, OGG1, MYL4, INTS6L, VPS41, CAPZB, AHNAK, WDR7, RHD, ATF7IP2, GLB1, ELL2, SEC24D, STIM2, TESC, TMEM245,
ZMYM4, CREB3L2, MAPRE3, CDC27, HMGCS1, PKIB, AGO3, FCHSD2, PCDHB16, ABHD5, CSPP1, CFAP70, FAM228B, TXK, KMT2C, TFR2, TATDN3, GOLGA2, TTC17, BCAT2, SETD2, HMGCR, RNASE3, EZH1, VPS13D,
MKNK1, ADAMTS6, PPIB, MSR1, TTC3, DLG1, RAB3IP, CAPN7, CADM2, MLXIP, VPS54, SS18L2, RSRP1, TENM1, SUCO, MINDY3, SND1, NEB, UIMC1, TANGO2, FN1, ATP2B1, DCAF6, LMO2, BICRAL,
ACSS2, RPN2, TRIM33, VPS13B, TMEM217, ZNF431, CDK13, PROC, HERC4, ATP9B, EFCAB14, SPPL2A, FBXL17, ZNF846, RENBP, KLHL18, ABO, ANAPC16, SDCCAG8, CTNND1, TYW1B, FKBP8, ZDHHC14, MYH10, ASCC3,
IGF2R, LTO1, USP49, ADARB1, CCDC7, TMEM135, SIL1, BABAM2, UBE3C, SLC44A5, YTHDF3, BLTP1, BTBD9, DENND4A, CEP95, BRAF, ZC3HAV1, EDEM3, GYPE, ACLY, DMWD, MAP4K3, OSTC, CORO1C, WDR59,
ANTXR2, CCAR1, HECTD4, CLTC, CUL5, FLVCR1, GALNT11, PTPN4, PPCDC, STIM1, FADS2, TANK, CRPPA, ETNK1, TTC9C, FAXDC2, RPS9, ITM2C, CDK8, MVD, DENND4C, DNM1, DNAJC9, MED15, NDUFV3,
NBEAL1, UBA3, IFRD1, MYO9B, BAZ2B, PPARD, UPF3B, BMP2K, EPB41, VTI1A, ACACA, MAML2, ZYG11B, SCFD1, SFXN4, FGD6, SNX14, GPC5, GOLGA4, ZZZ3, SFXN5, ZNF425, LTBP1, CDK12, XRRA1,
USO1, NCOA3, CCDC32, ATP6V1A, XIAP, LCORL, ACTR3C, ITSN2, TAF15, RHCE, ZNF714, ARHGAP5, CYP3A5, NPL, TRIM66, FDPS, YME1L1, CLASP1, SSH1, ERGIC2, HIRA, SLC25A37, TAFA2, CNOT10, UBE4B,
TTLL3, ACACB, PPM1B, SPECC1, TMEM120B, MGAM, MFSD11, VWA8, KSR1, TOP6BL, RBM5, ABRAXAS1, PPP3CB, ZFPM2, FER, ITSN1, SLC30A5, MAN1A1, KDM4C, DARS1, ST8SIA6, OPHN1, CATSPERD, NFAT5, RAB27A,
RNF138, GNGT1, HOOK2, TNRC6B, TET2, RNF215, DHX29, ERC1, BTBD10, ANKMY1, PNPLA8, PPP6R2, DNAI4, KEL, JAK2, TRIM56, DNHD1, DNAH8, TUBA1C, CYP20A1, PPP2R5C, PPP1R21, PHF21A, SYCP2, GGA3,
PHKB, CLASP2, HERC2, ANKDD1B, LPGAT1, EPC1, WASF2, LRRC7, SREBF2, GATA1, FDFT1, RIOK3, EPG5, CNIH3, UNC79, ADD1, UBXN4, CPQ, VGLL4, VPS8, PTH2R, TARBP1

Down-regulated or lower (500):
ABHD2, ABL1, ACTG1, ACTN4, ADAMTS14, ADAMTS3, ADGRB3, AFG2A, AGAP1, AHCTF1, AHCYL1, AIG1, AK1, AKAP11, ANAPC5, ANK1, ANK3, ANKRD17, ANKRD27, ANP32B, APLP2, ARHGAP11B, ARHGAP18, ARHGAP21, ARHGAP24,
ARHGAP6, ARID1B, ARID3A, ARIH1, ARL15, ASPH, ASPM, ASXL2, ATAD2, ATAD5, ATP1A4, ATP2A2, ATXN2, BACH2, BAZ1B, BBX, BCAT1, BCL2L1, BCOR, BCR, BHLHE40, BLM, BPTF, BRCA1, BRIP1,
BUB1, CALR, CARD11, CARS1, CASP8AP2, CASS4, CAVIN1, CBFA2T3, CCDC18, CCDC88A, CCDC91, CCM2, CCNT1, CCNY, CCT3, CDC42BPA, CDC45, CDCP1, CDK6, CDKAL1, CELF2, CENPC, CENPF, CENPP, CEP85L,
CFAP161, CHCHD3, CHD4, CLINT1, CLSPN, CMBL, CMC4, CMIP, CMSS1, CNKSR3, COMT, CORO2A, CR1L, CRKL, CSE1L, CTBP2, CTDSPL2, CTNNA1, CTSC, CUL1, CUX1, CWC27, CYRIB, DDX10, DDX56,
DEK, DENND1A, DGCR8, DHDDS, DHX15, DIAPH1, DIAPH3, DIP2B, DLGAP3, DNM2, DOCK11, DPP9, DRC8, DTL, ECE1, ECPAS, EDARADD, EFTUD2, EIF4G1, ELOF1, ENO1, EP400, EPN2, EPRS1, EPS15,
EVL, EXO1, EZH2, FAF1, FAM13A, FAM171A1, FANCA, FANCI, FBXL20, FGF13, FHIT, FKBP5, FNBP1, FOXP1, FTO, FUBP3, FYCO1, G3BP1, GAB2, GABPB1, GABRG3, GALNT1, GAPDH, GART, GATA2,
GATAD2A, GATAD2B, GBE1, GFOD1, GFPT1, GLUL, GNAQ, GNPDA1, GPAT3, GRAP2, GSTP1, GTF2IRD1, GUSB, H3-3B, HDLBP, HEATR1, HECTD1, HIVEP1, HNRNPF, HP1BP3, HPCAL1, HSP90AA1, HSP90AB1, HSP90B1, HSPA5,
HSPA9, HSPG2, HUWE1, HYOU1, IARS1, ICE1, IGF2BP1, IGF2BP2, IL23R, ILRUN, IMMP2L, IPO7, ITPR1, ITPRIP, JAK1, JARID2, JMJD1C, KANSL1, KAT6A, KCNK1, KCNQ5, KDM2A, KDM3B, KIF13A, KIF14,
KIF20B, KIF2A, KIF4A, KLHDC10, KLHL24, KMT2A, KNL1, KNTC1, KPNA4, KPNA6, KPNB1, KRT8, KTN1, LAPTM4B, LATS1, LDHA, LDLR, LIMS1, LIN28B, LOC112694756, LONP1, LRIF1, LRP12, LRRC8B, LUC7L,
LYN, MACF1, MAGT1, MAP1B, MAP3K20, MAP3K5, MAP4, MAPK1, MARCHF3, MARCHF6, MBNL1, MBNL2, MBOAT2, MCM4, MCM7, MDN1, MEF2C, MEIS2, MFGE8, MGA, MKI67, MLLT10, MOB3B, MRPL13, MRPS18B,
MRPS25, MRPS27, MSI2, MSN, MTHFD1L, MTREX, MUSK, MYADM, MYB, MYH9, NAP1L1, NASP, NAV1, NCAM2, NCAPD2, NCAPG2, NDUFAF2, NDUFS4, NEDD4L, NFATC2IP, NFATC3, NFE2L2, NFIA, NFX1, NIBAN1,
NLK, NMT1, NMU, NOC2L, NOP58, NPM1, NR3C1, NR6A1, NSD1, NT5C2, NUCKS1, NUP107, NUP155, NUP205, NUP210, OAZ1, OGDH, OSBPL3, OSBPL9, OTUD5, P2RX1, PA2G4, PARD3, PCCA, PCDH9,
PCM1, PCSK6, PDCD11, PDE8A, PDSS2, PEX14, PHACTR2, PHF20, PHLPP1, PHTF2, PIGL, PIK3CB, PIP4K2A, PKM, PKN2, PKP4, PLCL1, PLEKHA5, PNISR, POLA1, POLR1B, POTEF, POU2F1, PPARGC1B, PPIA,
PPM1E, PPP1R9B, PRDX5, PRELID2, PRKCA, PRKCB, PRKDC, PRR14L, PRRC2C, PSMA1, PSMD1, PTGES3, PTMA, PTPN7, PTPRA, PTPRS, PUS7, QSER1, RAB11FIP1, RAB31, RAB33B, RAB7A, RANBP2, RANBP9, RAPGEF1,
RB1CC1, RBL1, RBM15, RBMX, RCOR1, RFWD3, RICTOR, RNF157, RNF24, RNF38, RORA, RPF2, RPL15, RPL19, RPL28, RPL3, RPL30, RPL4, RPL7L1, RPLP0, RPRD2, RPS3, RPS6KA5, RPSA, RRAS2,
RREB1, RRP1B, RSBN1L, RSF1, RSL1D1, RTN3, RTN4, RUNX1, SAE1, SAFB, SBNO1, SCLT1, SCN9A, SEPTIN9, SET, SETX, SF3A3, SFTPA2, SH2B3, SKA2, SLC16A1, SLC1A5, SLC25A1, SLC25A17, SLC2A3,
SLC38A1, SLC38A2, SLC39A11, SLC3A2, SLC6A6, SLC6A8, SLC7A1, SLC7A5, SLMAP, SMARCC1, SMC1A, SMC4, SMCHD1, SMYD3, SNX9, SORBS1, SORCS1, SORT1, SOS1, SPIRE1, SPRED2, SPTBN1, SQSTM1, SRGN, SRPK1,
SRPK2, SRRM1, SSBP2, ST6GAL1, STAT5A, STAT5B, STIL, STMN1, STON2, STXBP5, SUSD6, SYNRG, SZRD1, TAC4, TAF2, TALDO1, TBC1D22A, TBL1X, TCF12, THOC2, THRB, TMEM165, TMEM181, TMEM209, TNFAIP8,
TNIK, TNPO2, TNPO3, TNRC18, TOMM20, TOP2A, TPM4, TPR, TPX2, TRAK1, TRAP1, TRAPPC9, TRPC4AP, TRPS1, TTC28, TUBA1B, TUBB, TULP3, TXNRD1, UBA2, UBAC1, UBE2L3, UBE3D, USP6NL, USP9X,
VARS1, VCL, VCP, VDAC1, VIM, VKORC1L1, VRK1, WARS1, WDR43, XPO1, XPO5, XPR1, XRCC2, XRCC5, YARS1, YES1, ZBTB20, ZBTB43, ZC3H13, ZC3H7B, ZMYND8, ZNF106, ZNF292, ZNF83, ZSWIM6
